Organism: Homo sapiens
Source: Harmonizome dataset CMAP Signatures of Differentially Expressed Genes for Small Molecules
Set type: small molecule perturbation
Association: gene-small molecule associations by differential expression of gene following small molecule perturbation
Measurement: gene expression by microarray

Increased expression (99):
GRM4 ADRA1A ZNF44 TRGV5 KSR1 CCDC92 CHRNA4 CLEC10A CCDC198 SOX14 TNP2 IL1RAPL2 ALDOB SMR3B RAPSN IFT54 ZNF415 CSHL1 BTF3P11 AFDN CYP2U1 EPCIP FLJ21369 ST8SIA4 RHO
DNAH17 KCND3 MRPS18C HAPLN1 SPRR2B FHL1 LEP KCNJ1 GPR3 FRMPD1 LRRTM2 PIGO PDE4DIP SIGLEC8 FGFR2 RBPMS NRP1 CACNB3 PRB1 SSX1 NCOR2 PPP1R1A A2M VWA1 ASPH
SGCD SLC7A8 IQCK IL24 SLC9A2 POU6F2 SYT5 SLC17A4 STXBP6 DLGAP1 SPAG8 PCDHB17P CHGA HOXD10 MGAT3 ZNF440 BAZ2B ALDH6A1 PKD2L2 SEZ6L2 DPP4 SPTLC3 IL1RN HOXA6 CALD1
PAX8 EN1 MDM2 CFTR TRPC4 XRCC4 PLCE1 THBS1 HLA-DPA1 PBOV1 OPRPN NPY NRG1 MTMR7 PPP1R2C MASP2 KHDRBS2 UBE3A HEYL CAPN6 SMC1A TSPYL5 LMF1 IBA57

Decreased expression (99):
PODXL2 ANKH POLR1F RHOB LRP5 SGMS1 ENTPD7 DFFB HDAC9 KCTD20 SCG5 BGLAP TRIM25 H1-4 ALKBH4 QTRT1 RHBDF2 USP6NL PLCB3 LIN7A METTL1 ZNF473 RIN1 SPRYD7 STX1A
CEP70 BOLA1 ZNF768 INCENP TTC23 ZNF492 DCAF13 PRDM1 NR1H3 TBXAS1 PLD3 PCDHGB5 PIR WASF3 CD300C TP53I3 FBXO22 RRAGB PDPR ZNF778 F13A1 LTBP3 NNAT ZNF177 TNFRSF12A
BAK1 GK3 UAP1L1 HROB PMFBP1 RTL8A NBEA ARRB1 PGGHG FKBP9 GAS2 MAGEH1 BTBD8 COLQ GBP2 MDM4 CCDC85C HAAO ARMCX4 NOD1 SYCP2 ANKRD55 LIMD2 SLC16A4 MBIP
LOC257152 SERPINE2 PRR4 RNF122 LRRK1 TMEM242 POU5F1B CES3 MACIR CTC1 SH2D4A SGPP1 PPP4R3B MAP3K8 CHM WDR62 GPRIN2 ACTR8 FOXO4 CEP295 DHRS11 SERINC5 NFE2L3 NCALD

Set: bucladesine-2741
